Organism: Homo sapiens
Source: CM4AI KOLF21J CRISPRi Gene Perturbation Atlas, Harmonizome

Up-regulated genes (264):
AACS, ABCD2, ACTC1, ACTR3C, ADRA1D, AGBL1, AGT, AIFM3, ALLC, ALOXE3, ANGPTL3, ANKZF1, AQP4, AQP6, ARHGEF38, ARL14EPL, ASL, C17orf78, C1orf232, C1QTNF2, C1QTNF8, C2CD4B, C9orf50, CALCA, CARD8,
CASQ1, CCDC154, CCDC166, CCDC184, CCDC27, CCER2, CCR6, CD177, CD226, CD79A, CDKN2A, CFAP107, CFD, CHMP2A, CHRD, CMPK2, CMTM5, COL4A1, COLEC10, CPO, CPZ, CSAG2, CSTA, CTBP2, CTNNBIP1,
CTXN2, CYP24A1, CYP26B1, CYP2D6, CYP4A11, DCTN4, DGCR6, DLGAP5, DRAM2, DXO, DYNC2I1, EIF3CL, EIF3K, EREG, EVI2A, FAIM2, FAM107A, FAM167A, FAM20B, FAM240A, FAM90A1, FIBCD1, FKBP1C, FLI1, FNDC9,
FOXA2, FPR2, FRK, GABRB3, GAL, GATA3, GATA6, GDPD4, GFI1B, GLIS1, GNG13, GNG8, GPR61, GSTO1, GUCY1A1, HBM, HCRTR1, HEXB, HGFAC, HIC1, HINT1, HMGCS2, HSD3B7, HTR4, HTR6,
IDI2, IFRD2, IGFALS, IL19, IL2RB, IL32, IL5RA, IMPDH2, IRF2BP2, ITGAX, IZUMO4, KDELR3, KHDC3L, KRTAP12-1, LAPTM5, LEPROTL1, LILRB3, LIPH, LOC112694756, LONRF2, LRRC51, LRRTM1, LSM6, LTB4R2, LVRN,
LY6G5C, MAL2, MMP20, MR1, MS4A13, MSC, MVK, MYEOV, MYH6, MYMK, MYZAP, NAPA, NCR3, NFATC3, NFE2, NFE2L3, NOS1AP, NPFFR1, NPIPA3, NPIPA8, NT5C1B, OAS2, OLFML1, OPRM1, OR2A7,
OR56A4, OSTF1, OTX1, OXGR1, OXLD1, PAGE4, PAWR, PCDHB4, PCDHB6, PDCD1, PDE3B, PECAM1, PEX6, PFDN5, PFN1, PLAAT4, PLAC9, PLB1, PNMA8C, PODNL1, POLD2, POLE, POLR2J, POU4F1, PPA2,
PPP1R14D, PPP1R1A, PPP1R27, PPP2CB, PRDX2, PROB1, PSMD4, PSME3IP1, PTGFR, PTPN7, RBM20, RHEX, RIIAD1, RORC, RPE, RPL32, RPL35, RPL36AL, RPP21, RSAD2, RUBCNL, SCARF1, SCNN1B, SEMA3B, SEPTIN7,
SERPINA10, SERPINE1, SFTPB, SIAH3, SIX1, SIX3, SKP1, SLC22A11, SLC25A31, SLC32A1, SLC6A12, SLC6A17, SLC6A20, SLC6A4, SMIM31, SNX13, SPATA25, SPEGNB, SPINK7, SPMIP10, SQOR, SST, STAB1, STIP1, SUDS3,
SULT1A4, SURF1, SYCP1, TAFA3, TALDO1, TBCD, TBPL2, TBX15, TBX22, TEKTIP1, TEX14, TEX19, TEX9, THSD8, TIPARP, TLDC2, TLR4, TMBIM4, TMEM156, TMEM185B, TMEM225B, TMEM31, TNNI2, TPCN2, TPP1,
TRIM7, TSGA13, TSLP, TSSK4, TTC9B, VIM, VPS28, WNT4, WNT8B, XCL1, ZAR1, ZNF322, ZNF703, ZNF835

Silenced gene: UQCRC1
